Organism: Homo sapiens
Source: Harmonizome dataset NIBR DRUG-seq U2OS MoA Box Gene Expression Profiles
Set type: drug perturbation
Association: gene-drug perturbation associations by differential expression of gene following drug perturbation
Measurement: gene expression by RNA-seq

Increased expression (3):
RPS11 RHOG RPL31

Decreased expression (1):
ABL1

Gene set: AE-57-PS55_0.1uM
Dose=0.1uM, 4-[[2-[[(1S,2R)-2-hydroxycyclohexyl]amino]-1,3-benzothiazol-6-yl]oxy]-N-methylpyridine-2-carboxamide, CSF1R gene antagonist targeting CSF1R (Novartis, 57725443)
Link: https://pubchem.ncbi.nlm.nih.gov/compound/57725443
